Gene list: PLK2 knockdown 96h HEPG2
Species: Homo sapiens
Database: Enrichr library L1000 Kinase and GPCR Perturbations
Set type: genes differentially expressed after knockdown, knockout, mutation or overexpression of the named gene
Resource: https://clue.io/

Up-regulated or higher (300):
TES, VN1R1, AVPR2, HYDIN, RTEL1, NFKBIL1, MYOG, LOC100129648, WNK1, BRF1, PDCD1, ZNF221, MRC2, LILRA5, POGZ, CTRB2, GFOD2, TBX6, VPS13B, ZNF335, VWA7, ADM2, TEP1, CRYBB2, ZFTRAF1,
NFATC4, GRM4, HERC3, LOC157562, VSX1, SMPD1, SPATA6L, GJC2, APOL5, BAIAP3, GNL3LP1, FASLG, DRD4, SLC35C1, FSHB, TSPY1, DCC, C14ORF56, ELAC1, ARAP2, UCP3, IKZF1, MR1, PRY, RPL18,
GHRHR, SHARPIN, NCK1, LIPF, SOCS3, TRIM48, CFAP74, SPECC1L, CNNM3, CCDC93, PPARD, BRSK2, RCVRN, CYP2R1, ZNF408, TCP10L3, CDK5R1, ARFGAP1, SLC14A2, FBXL18, SYK, TACR2, PCDHB1, HUNK, SLC22A13,
ZNF24, ZNF79, FGF21, B3GALT1, PLXNB3, HEXA-AS1, LPAL2, GRIN1, ZNF419, GATA3, MAU2, CEMP1, NEUROD2, FCN2, TGFB3, ZNF224, ZNF324B, ATG4B, SUPT7L, UBC, TNR, PVT1, CRHR1, ETV7, RTL10,
RXRB, DIDO1, GPR31, POFUT2, LINC00260, ESS2, PROP1, ZNF44, AIRIM, TULP3, PRPF38B, BRD7P3, ZFHX2, CRCP, RNF2, JRK, DHX16, GCK, PLCH2, IKZF4, OR1F2P, IRAK4, IFNA2, TBXA2R, BCL2,
NPC1, RUSC2, LRRC14, MTF1, KRT19P2, OTUD7B, DTNB, MYO3A, PIK3R4, MARS1, FAF2, GSK3A, SCN2B, PHF1, OVOL2, DTX3, H2AC15, FURIN, GPR135, KLHL29, PDE4A, RIF1, TUB, DMWD, ULK1,
IFNA10, FOXN1, SCIN, ELF4, ACHE, S1PR2, TNK2, C6orf47, RDH14, OR7E24, TBX4, MYNN, DLG2, ECE2, EEF1G, TRADD, MBTPS1, SSTR3, TFDP3, TAP2, CTAGE9, MAPK11, OR52A1, MAP3K10, ZNF211,
MAGIX, PRKCG, AFG2B, PIWIL2, CNTN2, ATF7, ETV3, CD84, NAB2, GH2, KANK3, PHLDB1, CDKN2A-AS1, RPL35A, MTHFR, FAM224A, TRAPPC10, MYF5, TRBV10-2, NOX5, BTN2A3P, SPACA1, SCTR, NENF, SPATS2L,
DGCR8, CLUH, KCNC2, NDST2, SYP, ZNF154, LINC00474, KCNA2, PTPN22, SLC13A2, RPS24, CHRNE, OR7C1, PTCH2, ZFR2, AMELY, RNFT1, OR2H2, DRD5, CCDC88C, ZFP2, NF1, CYLD, RHO, CREB1,
TRIM46, JPH2, SLCO4A1, ETFB, NPHP4, WDR46, ABI3BP, ZNF235, TCP10L, TPT1, NDOR1, LZTR1, EPS15L1, AIRE, NKAIN1, ZBTB7B, KCNMB3, PAK1, CROCCP3, DENND2D, RCE1, ATP10A, RBM26, FHIP2B, INPP5B,
CTRL, SCAND2P, NLGN3, SUZ12P1, LOC100131510, CARD10, GDF5, EXO5, CYP7B1, FAM20B, NALF2, LY6G6E, PPAN, GPD2, MED9, HRH2, SCNN1G, RDH8, HINFP, SYT12, RUNX1, SNED1, DDIT3, ZSCAN12, OGFR,
N4BP2L2-IT2, GMEB2, CRYBB1, P2RX2, GBX1, CSF1, LOC730227, SLC49A3, WSCD2, C8orf44, RGSL1, IL1B, TRAV8-3, IGF2-AS, BEGAIN, KCND3, INPP5K, TAF6L, DISC1, HERC6, WDR55, NUDT7, SPTBN5, LFNG, TIAM1

Down-regulated or lower (300):
ABCA11P, ACAP2, ACSBG1, ACSM1, ACTR1A, ADAM22, AGO1, AKAP3, AKAP8, ALDH7A1, ANAPC13, ANKMY2, ANXA7, AP4E1, ARL1, ARMH3, ASB9, ATMIN, ATXN3, ATXN3L, ATXN7L1, BBIP1, BCCIP, BCL9, BICDL1,
BMP3, BMP8A, BMP8B, BZW2, C14orf93, CADPS, CCDC181, CCNJL, CCNK, CD22, CDH20, CDH8, CEACAM4, CFAP46, CLCN2, CLCN6, CLEC4E, CMKLR1, CNNM2, COMMD9, COPS6, CPLX2, CRHR2, CXCL2, CYLC1,
CYP2A7P1, DAPK2, DCAF4, DCAKD, DELE1, DENND5B, DIAPH2-AS1, DNM1, DOCK5, DOCK6, DYNC1LI1, DZIP3, EHMT1, ELP1, ENOX1, EPHA1, EXOSC7, F2RL2, F2RL3, FAF1, FAHD2A, FAM135A, FAM162A, FAM168A, FAM204A,
FAM53C, FAM90A1, FBXO4, FDPS, FGF16, FKBP3, FLJ13224, GABRA3, GAGE1, GAPDH, GAS8-AS1, GCNT4, GDAP1L1, GDF15, GFM1, GHR, GLRX, GMCL1, GNAQ, GNAT3, GNG3, GP5, GP6, GPLD1, GPR153,
GPR45, GRAMD1B, GRIK2, GRM8, GUCA1B, HDAC5, HMGCS1, HNRNPA3P1, HOXA2, HOXC5, HRH4, HS3ST3B1, HSD17B3, HTR1D, HTR3B, ID2B, IDI2-AS1, IFT52, IL5RA, INCENP, INPP5J, INVS, JAK3, KAT8, KCNA10,
KCND1, KIF25-AS1, KIF26B, KIF5C, KIT, KMT2D, KNL1, KRT36, KRTAP4-7, KSR1, LATS1, LCMT1, LINC00328, LINC00574, LOC100129250, LOC100287483, LOC100506469, LOC51145, LOC646934, LOXL3, LRRC40, LRRN2, LSM12, MAGEB1, MAGEC1,
MAGEC2, MAP1A, MAP3K12, MBD2, MCF2, MEGF9, MGAT5, MMP20, MOB1A, MPL, MRE11, MRPL41, MTMR4, MTMR8, MYCNOS, MYG1, NACA2, NDUFA5, NECTIN1, NF2, NIPSNAP1, NKX3-2, NME1, NOX3, NPY4R,
NRG1, NRG2, NSMCE4A, NUP133, NUP214, OGG1, ONECUT1, OPA1, OPRL1, OR11A1, OR1G1, OR7A10, ORC3, PAPOLA, PAPOLG, PCDHA2, PDE3A, PFKFB2, PFKFB4, PGD, PHEX, PHF24, PIWIL1, PKD2L2, PLA2G3,
PLAA, POLR3G, POU3F3, POU4F2, PPEF2, PPIA, PPP4C, PRAMEF12, PRDM5, PRKRA, PROS1, PTOV1, PTPRJ, PURG, QSER1, RAB11A, RAB3D, RAB7A, RABGGTA, RAP2B, RAPGEF1, RBL1, RFWD3, RHEB, RPL39,
RPL5, RPLP0, RPLP1, RPS17, RPS23, RRP1B, RWDD2A, RYK, SAMD14, SAP30, SCFD1, SCLY, SCN10A, SCN11A, SCN5A, SDHB, SEMA7A, SERGEF, SGCD, SLC25A30, SLC26A4, SLC35H1, SLC37A1, SLC5A2, SLC6A5,
SMG7, SMUG1, SNAP23, SNAPC5, SNHG14, SNRNP200, SNX1, SNX29P2, SP2, SPRYD7, SPTAN1, SRBD1, SSBP1, SSX3, SSX5, STMN1, SUMO1, SUOX, TARBP2, TDRKH, THG1L, TKT, TNFRSF21, TNFRSF8, TPGS2,
TRPM8, TSBP1, TSKS, TSR3, TTC21B, UBASH3A, UBE3B, UBE4B, ULBP1, UQCR10, UQCRC2, USP2, WASHC3, WDR59, WNT16, WRNIP1, YLPM1, ZCCHC4, ZMAT5, ZNF157, ZNF174, ZNF208, ZNF460, ZNF467, ZXDB
